Gene list: valproic acid mus musculus gpl6246 gse23957 chdir
Species: Mus musculus
Database: Enrichr library Drug Perturbations from GEO 2014
Study: GSE23957
Set type: genes differentially expressed after treatment with a drug or compound
Resource: http://www.ncbi.nlm.nih.gov/geo/

Up-regulated or higher (266):
Panx1 Slc31a2 Bltp1 Syt11 Ier3 Cep290 Zfp69 Slc16a13 St3gal5 Ppm1k Fgd6 Zfp398 Zfp760 Sh3bgrl Spart Tmem132a Mphosph6 Phc3 Kdm1b Tbrg3 Plekhb2 Gm6194 Usp25 Ppp2r5b Cyld
Tmem19 Synj1 Usp32 Helb Ppfibp1 Btg2 Asf1b Zfp949 H2-Q5 Tmem50b Crebl2 Pex11a Stox2 Ccdc106 Nfxl1 Gpx6 Gtf3c2 Slc35e2 Aph1c Josd1 Aida Map3k2 Cyb561a3 Tbc1d8b Ostm1
Pimreg Nxpe3 Zfp954 Pgap1 Cptp Mbnl2 Desi2 Rnft1 Ramp3 Slc17a5 Trpc1 Soat1 Zfp607a Heca Gramd1b Naa38 Ccng2 Pfkfb2 Fn3krp Zkscan16 Cplane1 Tmem102 Sema6c Ssx2ip Ano9
Zfp101 Gm15085 Bcl6b Zfp825 Stxbp3-ps Cfap418 Wnk1 Selenoi Ero1a Zfp558 Ssh2 Kdm7a Kctd20 Samd8 Zfp235 Stat2 Syngr3 Tmem62 Zbtb18 Pigx Cxcr4 Nbeal1 Slc33a1 H1f0 Polh
Zup1 Exd2 Crot Rita1 Swap70 Acbd5 Slc71a2 Hpdl Plet1 Armcx3 Txndc16 Hacd3 Zfp790 Ro60 Nphp3 Rspry1 Cenpl Zfp248 Elf3 Vps26c Slc9b1 Cnst Tmem67 Itpripl1 Mboat2
Dclre1c Tspyl1 Gnb5 Slc25a16 Mtmr6 Usp3 Stx7 Cdkn1b Rtkn2 Gm9927 Gprasp2 Rc3h1 Napepld Pnma5 Tuft1 Fem1a Lipa Pals1 Tnfaip6 Mak Slc67a2 Zfp426 Gask1b Laptm4b Cd151
Dennd4a Aldh3a2 Apobec1 Ebp Cfap300 Atp7a Jag2 Insig2 St6gal1 Mob3a Fam221a Slc35f5 Pif1 Pik3r3 Rab33b Spop Kif1b Mturn Ripk4 Grina G6pc3 Exo5 Ypel3 Trav3-3 Gng3
Bcorl1 Arhgap39 Bpgm Clcc1 Dnajc12 Fcgrt Acer2 Rhod Nemp1 Fbxo3 Ift80 Tspan15 Ppfibp2 Gpr155 Pfn2 Tmem243 Zfp667 Rit1 Lamp2 Ocln Pramel13 Malt1 Lgals8 Peds1 Fbxo25
Adrb2 Vwa5a Hycc2 Slc1a5 Kcnd1 Fyn Cdc14a Nicn1 Bbs5 2610524H06Rik Cyb561 Arpc5 Ifi30 Nceh1 Elovl1 Mxra8 Eid3 Plgrkt Obox6 Gzf1 Rab11fip2 Ing2 Marcks Pcnx4 Uxt
Slc1a3 Wfs1 Tmem170 Egln3 Phospho2 B230325K18Rik Cntd1 Sgtb Slc12a9 Kif21a C030034I22Rik Chmp1b Stard5 Narf Cldn6 Ginm1 Zfp941 Lmbr1l Slc25a33 Sertad3 Syngr2 Meioc Mospd1 Fkbp14 Pja2
Ggta1 Nipal3 Usp44 Slc2a4 Gabarapl1 Lrp12 Tcf19 Tmem74 Macrod2 Rdh11 Slc66a1 Piga Prmt9 Pcyox1 Otud6a Ankrd12
